Organism: Homo sapiens
Source: Enrichr library RNAseq Automatic GEO Signatures Human
Set type: genes differentially expressed between conditions of a GEO RNA-seq study

Up-regulated or higher (250):
ABCC3 SDC3 PABPC1L ALCAM TMEM45B PAK1 CLDN12 ABLIM3 EREG CDH1 CSTA FGB ACSM3 MSLN NPDC1 FGA TSPAN15 ACSL5 AMBP MPZ FGL1 GTPBP2 ZSWIM4 CXCL8 TIMP2
ASNS CAPRIN2 MMP2 TRIM2 RAB40B EGR1 ATOSA EMP3 H3C6 CTHRC1 CDKN2A DAB2 TCP11L2 CLMN FMNL1 SOCS3 FHL2 CCN1 KIF3C MFGE8 CAPN2 MTARC2 HP SUPT7L PNRC1
ITIH1 ERP44 CARS1 SPON2 ACSL1 ZNF558 METRNL RRM2B ITIH3 MERTK CP TMEM59L AREG SEL1L3 PINK1 SLC35E2B TSPAN13 TXNIP TMEM59 ANXA3 SERPING1 SLC6A14 HOMER2 AOX1 RP11-574E24.3
CFB SLC38A4 ABTB1 TP53INP1 HLA-B COMMD6 RGPD5 MASP1 RBP1 CPNE2 ADGRG1 YPEL5 EMP2 S100A11 CCDC9B ITGA1 VNN1 SPOCK2 ITIH2 P2RX1 HPX CPT1A SOX4 TFF3 CFAP44
CDKN2B KLF10 DUSP1 GOLGA8A JUNB VLDLR ALDH1L2 APOL6 SMIM14 SIAE CCPG1 JDP2 CREBRF CYP4V2 ODAM MFSD6 RBM24 TMSB4X HPR LURAP1L C3 FLRT3 GOLGA8B INHBB IDS
H2AC6 SPINT1 SHC2 C5 L1CAM SLC17A2 MATN3 JAK3 ADH4 EPDR1 PLXNB3 ARRDC4 EEF1A2 SLC6A9 MMP11 SERPINB1 MBNL2 TSPYL2 NGFR ETS1 IGFBP2 MST1 VCAN RAB3B A1BG
PTPRN2 TMEM87B FAM20A TTC17 IL21R PLA2G2A GRB10 GABARAPL1 C4B COL6A1 PAM F7 KLF9 MYCL SCNN1A SESN3 ULK1 CAP2 SERPINE2 ERP27 TUBA1A JUN C4B_2 VTN CYP21A2
TFR2 DCBLD2 STOM QSOX1 KRCC1 LTBP2 IGFBP1 FGG PCMTD1 CALCOCO1 BMERB1 DYDC2 BPIFB2 DNAJB9 PALLD ADM2 NT5E HID1 TIE1 TNFRSF21 RP11-381O7.3 PLSCR4 LMO4 PGM2L1 CD24
SLC44A5 DEFB1 STX16 PLEKHH2 MT-ND5 OGT LARP6 UBE2H PAEP C19orf33 C8B C2 SERPINA3 CFI CD9 KLHL24 AGR2 KLF11 ZDHHC2 P2RX5 SLFN5 SERINC1 PRSS8 TMPRSS3 NRP1
ITGA3 DNAJC12 FOSB BPIFB1 MID1IP1 IGFBP3 AHR C4A TTLL3 RCN1 ITIH5 DUSP5 TUBB2B SH3BP2 C4BPA FOS EEIG1 ELOVL5 ABCB4 F2RL1 CYP4F3 SPINK1 C8A IFNGR1 AGPAT2

Down-regulated or lower (250):
ACADSB, ADI1, AFP, AGFG2, AKR1B10, AL513122.1, ALDH1A1, ALDH7A1, ALYREF, ANKRD1, ANLN, ANP32E, ANXA4, ARHGAP11A, ARRB1, ASF1B, ASH2L, ASRGL1, ATAD2, ATAD3A, AURKA, AURKB, BIRC5, BLOC1S5-TXNDC5, BRIP1,
BUB1, BUB1B, CACYBP, CCDC138, CCDC34, CCL20, CCNA2, CCNB1, CCNB2, CCNF, CDC20, CDC25A, CDC25B, CDC45, CDC6, CDCA4, CDCA5, CDCA7, CDCA8, CDK1, CDKN2C, CDKN3, CDT1, CENPE, CENPF,
CENPK, CENPN, CENPO, CENPW, CEP55, CHAF1A, CHAF1B, CHEK1, CIP2A, CKB, COTL1, CSE1L, CTD-2116N17.1, CTNNAL1, CYP24A1, DHFR, DIAPH3, DKK1, DLGAP5, DNAJC9, DNMT1, DOT1L, DPEP1, DSCC1, DSN1,
DTL, E2F7, E2F8, ENO1, ESCO2, ESPL1, EXO1, EZH2, FAM111B, FANCA, FANCD2, FBXO5, FCGBP, FEN1, FHOD1, FKBP14, FKBP5, FOXM1, FUS, GATA2, GCAT, GINS1, GINS2, GINS3, GINS4,
GMNN, GTSE1, HJURP, HMGB2, HMMR, HOXD1, IER3, IGSF1, IQGAP3, KIF11, KIF15, KIF18B, KIF20A, KIF22, KIF23, KIF2C, KIF4A, KIFC1, KNTC1, KPNA2, LDHA, LIG1, LMNB1, LMNB2, LOX,
MAD2L1, MAGED1, MASTL, MCM10, MCM2, MCM3, MCM4, MCM5, MCM6, MCM7, MCM8, MELK, MIS18A, MIXL1, MND1, MPHOSPH10, MT1E, MT1G, MT1X, MT2A, MTARC1, MTHFD1, MYBL2, NASP, NCAPD3,
NCAPG, NCAPG2, NCAPH, NDRG2, NEK2, NET1, NID1, NUDT15, NUSAP1, ORC1, PAQR8, PBK, PCNA, PDXDC1, PGAM1, PHF19, PKM, PLK1, POLA2, POLD1, POLE, POLE3, POLR2A, PRC1, PRKAR1A,
PRPF38A, PRR11, PSMC3IP, PSMD11, PSMG1, PTTG1, RACGAP1, RAD18, RAD51, RAD51AP1, RAD54L, RANBP1, RAVER1, RFC3, RFC4, RFC5, RP5-850E9.3, RRM1, RRM2, SACK1D, SAPCD2, SFPQ, SGK1, SHCBP1, SKA1,
SKA3, SKP2, SLBP, SLC13A3, SLC2A1, SLC2A3, SLC37A2, SMC4, SNRNP48, SNRPA1, SNX8, SPAG5, SPARC, SPC25, SPDL1, SPRY1, SRSF1, SRSF2, SSRP1, STIL, SUV39H1, TACC3, TCF19, TEAD4, TFRC,
TGFBI, TICRR, TIMELESS, TK1, TMPO, TOP2A, TPX2, TRA2B, TRIP13, TROAP, TSLIG3A, TSPAN14, TUBA1B, TYMS, UAP1L1, UBE2C, UHRF1, USP1, VRK1, WDHD1, WDR62, XRCC3, ZNF114, ZNF367, ZWINT

Set: Lamin Lads Hepg2 Cyclosporin GSE119631 1
Study: GSE119631
